KLF15
Homo sapiens, CM4AI KOLF21J CRISPRi Gene Perturbation Atlas, Harmonizome

Up-regulated genes (188):
C1QTNF5 WNT7B CT55 TBX1 SOX2 FGD2 SELPLG CLCNKA SPIC SLC6A18 PFN1 FOXQ1 DBN1 SORCS2 KISS1 QRFP FOXP3 CD8A ACSM4 EPO DNAAF1 SPATA31H1 AFP CRX TUBB1
HNF1B HPX PRR15L C19orf67 SLC17A8 DNAJC22 GREM1 CBLN3 FOXA2 CCAR1 MS4A2 MAL PI16 MAGEB17 CYLC1 ISL2 AVPR1B CCDC87 CMKLR1 DUOXA1 METAP2 MYF5 TNFRSF12A UBASH3A SP6
SIX2 IL5 BMP5 CCR4 RSAD2 ELANE BTBD16 UQCRQ ADAD1 OR52H1 LPA TMPRSS3 CASQ1 CLEC20A SH2D1A LY6H ZNF831 WDR87 UBQLN4 UGT2A1 BSPH1 PPP1R27 ESYT2 GOLGA8K DUSP10
GON7 AHSG OR2T8 ASB5 SRD5A2 PPP1R18 CETP NUCB2 AVEN SPATA45 KCNJ9 SPRYD3 SP5 ACR TEX55 BMP8B TM4SF5 CLDN16 EPCIP EDN1 UCP1 DMRTC1 RAB7B ACOX2 CLEC18B
MRLN GABRR3 RAB5B SLC2A7 SFTA2 VSX2 ZAP70 SPAG8 PCDHB1 ASIC3 VRTN ITPKA AKR7L SYNGR4 DQX1 FAM177B H4C15 GRXCR2 COIL DBX2 CTAG2 CTF1 RAB38 AFG1L CNGA4
H2AC7 UBQLNL IFNE PHF24 PGAM1 SOX18 ZPLD1 COG1 CERKL RLBP1 ZDHHC3 NUTM2F PPIA ENTPD8 PLIN3 OPRL1 RPL27A ERGIC1 RPS28 PAX5 SIX6 AGAP6 BRCA1 LURAP1L USP26
CCDC42 TBC1D3I BCL2L15 DNAAF6 GPR6 MBD3L3 OR52A5 CLRN2 LBX2 ITIH4 ITK GPR62 ANKRD34C MAGEB3 CALHM1 LRRC46 TCHH GATA2 ADGRA1 LIPF GAPDHS ITGB2 POU4F1 DMRTB1 MMRN1
BIN2 PIAS4 HSD3B7 GLT1D1 OR13A1 PARP3 ECM1 RSPH4A H3-5 TM4SF1 CFAP206 TYROBP LEKR1
